Organism: Mus musculus
Source: Enrichr library RNAseq Automatic GEO Signatures Mouse
Set type: genes differentially expressed between conditions of a GEO RNA-seq study

Up-regulated or higher (250):
Gm3173, Tshr, Gm14111, Lmo3, Tmem102, Per2, Rag1, Polr3e, C4b, Hbb-bs, Magel2, Krtap17-1, Pitx1, Otp, Inhba, Itga11, Mab21l1, Erfl, Il13ra2, Gm20708, Cmbl, Gng4, Barhl1, Hmx2, Plscr2,
Gfap, Slc24a4, Scart2, Pdzrn4, Ccdc8, Dzip1l, Gm17709, Arrdc2, Htr1a, Lamc3, Crispld1, Txnip, Flrt3, Chst15, Acsm5, Myoc, Qprt, Zfp1010, Fbxw28, Mas1, Teddm2, Ahnak, Gm9531, Pde2a, Cfap90,
Flnc, Styx, BC024139, Cpne1, Angptl4, Lancl3, Alas2, Hba-a1, Rgcc, Cmklr1, Sema3a, Ms4a6c, Fhl2, Podn, Cd74, Il31ra, Mrap2, Tfcp2l1, Cbx3-ps6, Slc6a4, Fam184b, Ccl19, Serpind1, Crlf1, Ifitm1,
Tob2, Myocos, Lao1, Gm5444, Ackr5, Cebpd, Ms4a4a, Plin4, Hspb8, Cbr2, Mideas, Clec4a1, Sdk1, Dnaaf11, F13a1, Sult1a1, Rhpn2, Ldlr, Fgfbp1, Stk32b, Ada, Slc22a2, Slc7a2, Ca5b, Slc36a2,
Esm1, Sh2b2, Serping1, Hbb-bt, Cfb, Fgd5, Pdk4, Gabrr2, Lmod1, Crabp2, Pnma5, Mamdc2, Tns1, Scn11a, Fkbp5, Cd28, Depp1, Csf2rb2, Ca3, Net1, Icosl, Kirrel2, Moxd1, Gm15464, Nkx2-4,
Clec3b, Gm5879, Gldn, Pappa2, Prdm6, Cd163, Sack1d, Sall4, Prodh, 1110002E22Rik, Cybrd1, Cdkn1a, H2-Ab1, Gm6493, Lama1, C2, Galnt15, Igfbp6, Gm5987, Kcnk6, Cdh11, Comp, Tekt4, Hba-a2, Pde1c,
Arhgap15, Klf15, Chid1, Samd3, Gucy1b2, Itgad, Sgk1, Aldh1a2, Nid1, Fev, Gm43089, Dmpk, Gm17383, Glp2r, Lyz2, Gm5795, Lrrn4cl, Cxcl16, Gm28539, Ddit4, Adamtsl1, Cgn, Slc2a4, Tnxb, Stk32a,
Adamts9, Ppp4r1l-ps, Gm37240, Gemin4, H2-Aa, Vim, H2-Eb1, Qsox1, Fzd4, Krt4, Itih2, Plekhf1, Dmrta1, Arl4d, Gm15725, Wnt6, Cyp26b1, Fxyd6, Nfkbia, Peg10, Fibin, H2-Q2, Tph2, Sfrp5, Ifi27l2a,
Ccdc3, Igfbp4, Fzd2, Gm16011, Hmx3, Thbs4, Ltbp1, Myo5b, Pdxk-ps, Gsg1l, Slc18a3, Per3, Slc6a1, Il34, Pla2g4e, Ccn2, Neurod2, Smoc1, Ranbp3l, Vwf, Col6a2, Fmod, Dab1, Errfi1, AW551984,
Tnnt2, Barhl2, Cplx3, Mgp, Nrp2, Cdh23, 4933411K16Rik, Krt73, Vdr, Papln, Atoh8, Hcar1, Fzd7, Irs4, Ptgds, Cavin2, Hs3st4, Fmo2, Pde11a, Nwd2, F3, Angptl1, Myh7, Hif3a, St8sia2

Down-regulated or lower (250):
Acot1, Acsl3, Acyp1, Adamts17, Adarb1, Adcy1, Adcy8, Adgrg5, Adgrl2, Ankrd34c, Ano5, Asns, Atp2a2, Atpaf1, Atrnl1, B3glct, Bace2, BC030867, Bcl6b, Bfsp2, Bhlhe40, Bmal1, Brinp1, Btn2a2, Ca15,
Ca7, Ca9, Cacna1g, Cacna2d4, Calca, Capn1, Capn3, Cartpt, Casq2, Catsperz, Cbln1, Ccdc136, Ccdc190, Ccna1, Cd164l2, Cdk19, Cds1, Chst9, Cks2, Cldn10, Clvs1, Cntn4, Col20a1, Col26a1, Cpe,
Cpne4, Creg1, Cthrc1, Cwh43, D030056L22Rik, Ddo, Ddx41, Hrh2, Diras2, Dnaja4, Dsc3, Dsg1a, Dusp16, Dynll1, E2f1, Ect2l, Efna5, Egr1, Eml1, Epha4, Epha8, Eps8, Ero1b, Erv3, Etv4,
Fabp7, Fam163a, Fbxo32, Fgf10, Fhdc1, Fndc4, Fos, Fosb, Foxp2, Frmd4a, Fryl, Fzd10, Fzd5, Gabbr2, Galnt9, Gins3, Gm10123, Gm10269, Gm10509, Gm15387, Gm29216, Gm29603, Gm4204, Gm43802, Gm4724,
Gm5459, Gm7233, Gm9164, Gm9790, Gnal, Gpr12, Gramd1b, Gramd2b, Grm1, Grm4, Gss, Hecw2, Hsd11b1, Hspa12a, Id2, Igf1, Iyd, Kcnab1, Kcnc2, Kcnd2, Kcnj12, Kcnj3, Kcnk4, Kctd21, Kdr,
Klf11, Krt71, L1td1, Loxhd1, Lrrc14b, Lrrc57, Lrrc71, Lrrtm2, Manf, Map6d1, Mcam, Mcf2, Mctp2, Medag, Mkks, Mmp14, Mpzl1, Mrpl42, Mterf1a, Mtmr11, Myb, Necab1, Necab3, Nectin4, Neurog2,
Nexn, Nfe2l3, Nhsl1, Nkd1, Arc, Npas2, Nr1d1, Nrip3, Nrn1, Nsmf, Ntng1, Nudt4, Olig3, Opalin, Opn3, Osbpl1a, P4ha2, Parp1, Patj, Pcp4, Pcp4l1, Pde10a, Pde7b, Pdp1, Pip4p2,
Plch2, Plekhd1, Plekhg1, Ppm1h, Ppm1j, Ppp1r3a, Prkcd, Prox1, Prr13, Prss45, Ptp4a1, Ptpn2, Ptpn3, Ptpn4, Rab38, Rap2a, Rasgef1b, Rbfox1, Retreg1, Rgs4, Rgs7bp, Rgs8, Rhobtb2, Rims1, Cck,
Rnd3, Rnf222, Rora, Rpl19-ps11, Runx2, Sash1, Sdk2, Sec11c, Serpinb1a, Sh3bgrl2, Sh3gl2, Shisal2b, Sipa1l2, Slc17a6, Slc25a37, Smim13, Smpx, Smug1, Stil, Stmn4, Syt7, Syt9, Tanc1, Tbk1, Tcf7l2,
Tlcd4, Tmem100, Tmem132c, Tmem163, Tprkb, Trhr2, Trim59, Trnp1, Trp63, Trpm2, Tspan12, Tspan14, Tstd3, Ube2a, Ube2n-ps1, Ucn, Vav3, Vil1, Vwc2, Ypel2, Ywhah, Yy2, Zfp36l2, Zfp385b, Zmat4

Gene list: Throughput Vta Exposure Emotional GSE36005 2
Study: GSE36005
